7d CSA
Rattus norvegicus, Enrichr library TG GATES 2020

Set type: genes differentially expressed in rat or human cells and tissues after a compound
Resource: https://toxico.nibiohn.go.jp/english/

Genes (238):
Apoa4, Aig1, Tnfsf13, Tmem258, Mcm10, Arl6ip1, Akr1b7, Plk2, Rrbp1, Bet1, Pgap3, Slc25a51l1, Lsp1, Cnppd1, C5h1orf122, Lrp11, Fzd4, Erp44, R3hdm2, Fbxo46, Nrg1, Fkbp11, Thbd, Nr1d2, Fbxl4,
LOC100910424, Clca2, Bhlha15, Lgsn, Tmed3, Nucb2, Ackr4, Gnat3, Tmem252, G0s2, Eif2ak3, Hes1, Pde9a, Txndc5, Pxmp4, Sgk1, Cyp3a2, Stx5, Chd1l, Insig1, Efna1, Slc22a8, Ddost, Cdc50b, Cyp2d4,
Mthfr, Osgep, Unc5cl, Mfsd2a, Rsad2, Thoc5, Proser2, Ide, Cd52, Lyve1, L3hypdh, Kifc3, Rcan1, Plpp5, Masp2, Zscan5b, Il33, Slc25a25, Cxcl9, Abhd1, Ccl21, Sowaha, Nr0b2, Dnajb6, Pcp4l1,
LOC102550824, Asns, Eci1, Igfbp2, Klrg1, RBM12B1, Igf2bp3, Pelo, Klf2, Uso1, Cyp26a1, Gsta3, Aldh1a7, Sdc1, Ces1d, Mlec, Slc4a4, Dio1, Mup4l1, Txndc11, Rarres1, Pnn, Fhit, Adgrv1, Arhgap6,
Nupr1, Grem2, Lox, Rgs3, Prlr, ZFP750, Csad, Pla2g2a, Hspa13, Il17b, Ppp2r1b, Gadd45g, Arfgap3, Uggt1, Alox15, Ptprs, B4galnt1, Hivep1, Ddit4, Irs3, Tmcc2, Clec2d2l2, Hhex, Alas2, ZNF436,
Cldn10, Bet1l, Isg20, Trim36, Plin2, Plaat1, Trib1, Slc26a1, Ssr3, Slc22a5, LOC102547700, Hsd11b1, Gadd45a, Tmem144, Sec61a1, Trim24, Nrep, LOC102553917, Foxa2, Edem2, Hs2st1, Jun, Ugt2b34l1, Obp3, Gbp7,
Serp1, Dnajb9, Ca3, Yrdc, Cish, Ccdc85c, LOC501038, Hm13, Hao2, Tdp2, Rmdn2, Ticam1, Irf2bpl, Cyp2c13, Ikzf5, Cdc25b, Smco4, Ehhadh, Otud1, Crybg2, Sult2a6, MUP8, Nudcd1, Amigo3, Trabd,
Arhgef26, Khnyn, Rapgef4, Gpam, Pilra, Tm7sf3, Irak1, Sec11c, Mgat2, Gcnt2, Saraf, Tnfrsf9, LOC100911627, Nedd9, S1pr2, Ppp1r3b, Vnn1, Vcpip1, C10h17orf58, Vmac, Dynlt3, Aldh1b1, Sema3c, Herpud1, Adora2b,
Tusc3, Cd79b, Agpat3, Abcb1a, LOC102546784, Atp11c, Nox4, Armcx3, Trpv1, Mfsd11, Mef2c, Golph3l, 4933427D14Rikl, Ufl1, Slc22a30, Ahsp, Tmem163, Lmnb1, P4hb, Rgs10, Wfdc21, Pabpc1l2a, Hbb-b1, Spink1, Btg2,
Poteml2, Gpx2, Usp2, Gstm3, Cks1b, Dusp1, Sik2, Yipf2, Armc9, Ifit1, Stac3, Phtf1, Epb41
